BB-09-GD09_1uM
Homo sapiens, Harmonizome dataset NIBR DRUG-seq U2OS MoA Box Gene Expression Profiles

Dose=1uM, Sunitinib targeting PTK2B, RET, FGFR3P1 (Novartis, 5329102)

Link: https://pubchem.ncbi.nlm.nih.gov/compound/5329102
Set type: drug perturbation
Association: gene-drug perturbation associations by differential expression of gene following drug perturbation
Measurement: gene expression by RNA-seq

Increased expression (80):
- EIF4EBP1 (eukaryotic translation initiation factor 4E binding protein 1)
- PHGDH (phosphoglycerate dehydrogenase)
- SLC3A2 (solute carrier family 3 member 2)
- SUN3 (Sad1 and UNC84 domain containing 3)
- PYCR1 (pyrroline-5-carboxylate reductase 1)
- RPL19 (ribosomal protein L19)
- C19orf33 (chromosome 19 open reading frame 33)
- BLVRB (biliverdin reductase B)
- SNAPC1 (small nuclear RNA activating complex polypeptide 1)
- SLC1A5 (solute carrier family 1 member 5)
- SERF2 (small EDRK-rich factor 2)
- MRPL13 (mitochondrial ribosomal protein L13)
- NUPR1 (nuclear protein 1, transcriptional regulator)
- RPS10 (ribosomal protein S10)
- ATF4 (activating transcription factor 4)
- RPL35 (ribosomal protein L35)
- APRT (adenine phosphoribosyltransferase)
- TMSB10 (thymosin beta 10)
- RPL18A (ribosomal protein L18a)
- SHMT2 (serine hydroxymethyltransferase 2)
- PCK2 (phosphoenolpyruvate carboxykinase 2, mitochondrial)
- CCND2 (cyclin D2)
- RPL13A (ribosomal protein L13a)
- ASS1 (argininosuccinate synthase 1)
- RPS19 (ribosomal protein S19)
- RPL37 (ribosomal protein L37)
- RPL23 (ribosomal protein L23)
- PHPT1 (phosphohistidine phosphatase 1)
- RPS15 (ribosomal protein S15)
- TNNI3 (troponin I3, cardiac type)
- BLOC1S1 (biogenesis of lysosomal organelles complex 1 subunit 1)
- UPP1 (uridine phosphorylase 1)
- C12orf57 (chromosome 12 open reading frame 57)
- ECI1 (enoyl-CoA delta isomerase 1)
- RPL18 (ribosomal protein L18)
- FTL (ferritin light chain)
- GPX4 (glutathione peroxidase 4)
- RPLP2 (ribosomal protein lateral stalk subunit P2)
- MZT2B (mitotic spindle organizing protein 2B)
- BEX2 (brain expressed X-linked 2)
- DDIT4 (DNA damage inducible transcript 4)
- NAA38 (N-alpha-acetyltransferase 38, NatC auxiliary subunit)
- FAU (FAU ubiquitin like and ribosomal protein S30 fusion)
- COX5B (cytochrome c oxidase subunit 5B)
- PFDN5 (prefoldin subunit 5)
- CHAC1 (ChaC glutathione specific gamma-glutamylcyclotransferase 1)
- RPL28 (ribosomal protein L28)
- CSNK2B (casein kinase 2 beta)
- FES (FES proto-oncogene, tyrosine kinase)
- COX7C (cytochrome c oxidase subunit 7C)
- ANAPC16 (anaphase promoting complex subunit 16)
- RPLP1 (ribosomal protein lateral stalk subunit P1)
- RPS11 (ribosomal protein S11)
- RPL36 (ribosomal protein L36)
- CST3 (cystatin C)
- MYL2 (myosin light chain 2)
- PRDX5 (peroxiredoxin 5)
- VPS28 (VPS28 subunit of ESCRT-I)
- NAXE (NAD(P)HX epimerase)
- TSPO (translocator protein)
- MSRB2 (methionine sulfoxide reductase B2)
- RPS18 (ribosomal protein S18)
- RPS15A (ribosomal protein S15a)
- RSL24D1 (ribosomal L24 domain containing 1)
- RPL38 (ribosomal protein L38)
- RPL29 (ribosomal protein L29)
- SSR4 (signal sequence receptor subunit 4)
- POLR2I (RNA polymerase II subunit I)
- RPS5 (ribosomal protein S5)
- BAX (BCL2 associated X, apoptosis regulator)
- TSEN15 (tRNA splicing endonuclease subunit 15)
- NQO1 (NAD(P)H quinone dehydrogenase 1)
- PSMB6 (proteasome 20S subunit beta 6)
- TXNRD1 (thioredoxin reductase 1)
- A1BG (alpha-1-B glycoprotein)
- SLC7A11 (solute carrier family 7 member 11)
- TMEM258 (transmembrane protein 258)
- RHOG (ras homolog family member G)
- CISD3 (CDGSH iron sulfur domain 3)
- HSPB1 (heat shock protein family B (small) member 1)

Decreased expression (21):
TGM2, TPI1, COL1A1, RRM2, ARL4C, GLS2, TLN2, KRT75, MBOAT7, CPA4, RPN1, HNRNPA2B1, CRELD2, TPM1, HSP90B1, STEAP3, MED28, RRP36, COTL1, LDHA, FOXD1
